Set: NAGK
Species: Homo sapiens
Database: Harmonizome dataset LINCS L1000 CMAP CRISPR Knockout Consensus Signatures
Description: N-acetylglucosamine kinase. This gene encodes a member of the N-acetylhexosamine kinase family. The encoded protein catalyzes the conversion of N-acetyl-D-glucosamine to N-acetyl-D-glucosamine 6-phosphate, and is the major mammalian enzyme which recovers amino sugars. [provided by RefSeq, Nov 2011] (NCBI Entrez Gene Database, 55577)
Link: https://ncbi.nlm.nih.gov/gene/55577
Set type: gene perturbation
Association: gene-gene associations by differential expression of gene A following perturbation of gene B
Measurement: gene expression by L1000 assay

Increased expression (250):
LGALS3BP, RPS4Y1, IFI44L, MX1, GNAS, MTUS1, SRPX, CCN2, NID1, DKK1, DMD, TPM2, IGF2BP3, ANXA3, PUF60, KLK5, PTK2, PHLDA1, TUBB2B, L1CAM, KRT14, TNFRSF10B, MAPRE2, SGCE, CRYAB,
BST2, MET, THBS2, AMOTL2, INAVA, TRIM22, AOPEP, ASPH, IFI27, MAP1B, MGP, SLC12A2, GSTP1, OXA1L, KAT6B, SYNM, PXDN, SIRT3, PLLP, MATN2, MCAM, SPARC, TM4SF1, SPATA20, MACF1,
ATP9A, CADM1, RASSF2, TENT5A, TRIB3, DDX21, PALMD, EIF1AY, UCHL1, PLAAT3, DKK3, ATF4, EEF1D, LPIN1, MAB21L1, OAS3, TACC1, PRNP, AKAP8L, NFIB, SCRIB, ACTG2, ISG15, LARP1, C1RL,
ZNF91, CHD4, PKD1P1, SPOCK1, SLC6A14, PNMA8A, ODAM, HMGCS1, PBX3, DPYSL3, ITGA6, TIMP3, MEIS2, ZNF512B, NPIPA1, SOX11, IFRD2, TNNC1, LAMA2, MICAL1, SLC39A14, ADAMTS5, GABRP, LAMB1, PRKCA,
CHD7, FHL1, SLC18A1, TMEM131L, AKR1B10, AREG, VDAC2, AKR1C2, ACTB, SFRP1, SPINK1, TSPAN8, SNX7, ADGRL2, EFEMP1, FMO2, NID2, IFI44, GMDS, DIPK1A, DDX42, SOX9, MMP2, PLK2, CXCL10,
APOD, RRP12, FAM50A, FILIP1L, HIP1, FNBP1, FOXO1, UBR5, GAS1, EML1, EIF4G2, PRDX1, FOSB, APH1A, ALCAM, NRN1, DCBLD2, PTGIS, HMBOX1, CDH2, GAB2, ARHGAP17, FDPS, ANKRD11, NOP56,
ABCA6, SUPV3L1, KLF6, FBLN2, SPATS2L, RRAGD, PDGFD, HNRNPDL, CAVIN1, CLTB, PIK3CD, TAGLN, RGS5, UBE3C, TUBB4B, NAV2, SLC2A10, TJP2, MXRA5, SPEN, PLS3, DDX3Y, FGF9, SERPINB2, IFIT3,
CREB3L2, FBXW7, KLF4, SPTBN1, ZKSCAN1, GOLGA8A, COL5A2, WNK1, EPB41L3, H1-0, GRN, DGAT1, TUBB3, SNHG14, VNN1, SOX10, TNFSF4, FLI1, SRSF5, SH3BP4, JAG1, DTX4, FSTL3, MPDZ, DVL3,
EIF5A, GOLGB1, PNMA2, ATRX, PLEKHB1, FOLR1, TDRD7, TLE4, DAPK1, GAS2, TIMP2, GSN, DNAJA1, GRHPR, LGR4, NR4A2, BMP4, PEG10, IRAK1, PADI2, EIF6, TGFBR2, NRCAM, RUNX1, SORBS1,
SH3TC1, HDGFL3, GYS1, RAB11FIP1, REEP1, RIN2, ARHGAP32, ATP10B, CRP, HNRNPM, RYR1, DEFB1, HSPA9, ZNF706, FLNA, HSPA1A, IFIT1, OAS1, SLC17A6, ANO1, CALCA, ADIPOR2, PCNA, XPO7, SLC6A15

Decreased expression (250):
TXNDC9, S100A8, POLE2, TSC22D1, S100A9, TRIB2, TSPAN13, CDKN2C, MAP7, TBC1D31, MREG, GRB7, CHI3L1, SERPINE2, KLRB1, SRGN, DLEU1, NNMT, GALC, TFF3, HOPX, SLC1A1, GALNT3, CPA3, NRGN,
CENPU, PRKAR2B, IGFBP4, MAOA, MMP9, ABCC4, FKBP11, IL7R, PITPNC1, CYB5A, TYROBP, NUDT11, BANK1, CD48, GZMA, TGM2, FXYD3, KRT19, CYP1B1, EVI2A, PLEKHF2, SERPINA1, NFE2L2, H2AC6, COMMD8,
SPON1, SH3BGRL, FGFR3, CXCL13, RBX1, NDUFA6, LTF, LDB2, PDCD10, ELOVL5, SORD, LYZ, SLC30A1, SERPINI1, TMEM158, S100A12, AMD1, COG2, HMGN4, TMT1A, RGS10, GNLY, ESR1, DNAJC12, CLIC2,
DCPH1, CRYM, SERP1, H2AC8, PFDN5, KLRK1, NTS, HCRT, GJA1, SLC4A4, SSX2IP, PLP2, SPARCL1, P2RX5, ZNF184, DEPTOR, CDH1, TSPAN12, CAMKK2, C1orf174, SAXO6, G0S2, ADIRF, AKAP7, CLGN,
EPCAM, VAMP8, LIPT1, CSTA, RASGRP1, SLC26A2, GREM1, CD8A, GZMK, CST7, VEGFA, APMAP, MYCN, MYBL1, CREM, MS4A1, DLGAP5, PRF1, RAMP1, AGA, OLFM1, CSRP3, RESF1, NUSAP1, DNAJB6,
CASP8, SLC44A4, PECR, DCK, DYNLT1, CXCL14, ITGB3BP, GUCY1A1, AMMECR1, CD2, ACOT13, CHN1, SERPINF1, GNG12, SRD5A1, GLIPR1, H2BC9, XCL1, RHOB, TARP, LPAR1, PRKACB, SAMSN1, SLC39A8, ZNF267,
TMEM14B, NOP10, STEAP1, AKR7A2, PLIN2, NXT2, TPD52L1, FBXL5, MAD2L1, CDK14, ZCCHC10, ATXN10, CD9, CEP15, RLIG1, MICU2, MRTFB, BIRC3, NEK2, SCUBE2, ALG6, MLF1, TEX30, NPY1R, GALNT1,
CDH3, CHRDL1, RGS4, RAD23B, FAM234B, HPGDS, TOB1, TSPAN7, CD3D, TBC1D9, OSBPL8, TRH, NKG7, TIMM9, GREB1, FZD5, MED7, NDUFB5, PTER, HSBP1, COX7A2L, LBH, CCL4, RACGAP1, ICA1,
CCL5, SLC3A1, ZFAND1, CYTIP, CD38, SLC35A1, ZNF468, SLC5A6, SLC25A15, MRPL48, SLC7A8, SATB2, RPA3, C1orf115, NAV3, WWOX, KLRD1, BLVRB, PPBP, TP53TG1, CCL19, ALAS2, GALNT10, FGGY, BTF3P11,
LEF1, TDP2, RAP2B, TPSAB1, UBE2C, TWF1, ACSM3, GMFB, CLCN3, CD52, ARNT2, MCUB, PRR7, PLA2G7, PTK7, LGALS13, MLPH, CD96, PCK1, GZMB, APOBEC3G, ZNF239, HMBS, CD83, FASN
